Gene list: BRD-K20810283
Species: Homo sapiens
Database: Harmonizome dataset LINCS L1000 CMAP Chemical Perturbation Consensus Signatures
Set type: small molecule perturbation
Association: gene-small molecule associations by differential expression of gene following small molecule perturbation
Measurement: gene expression by L1000 assay

Increased expression (54):
PAX5, HSD17B10, TCL1A, OR10J1, DCX, ARHGEF10L, RPL12, BACH2, RUBCNL, MRPS2, FTSJ3, CUEDC1, BBS4, MAS1, FAM114A2, SLC24A3, PDCD1LG2, IL17RB, DNM1L, CNR2, COG5, NAMPT, MIR9-1HG, PLCG2, COPB2,
CUL9, RPSA, PLCXD1, APBB2, MS4A1, EPHA1, DZIP3, PKNOX2, PEPD, NDUFC1, CXCR5, JAM2, FLRT1, DIDO1, DUSP3, MTREX, ALS2CL, RPS28, BEND5, KCTD7, MEF2C, RASA2, VDAC1, QRSL1, ZNF589,
CTNND1, LTB, BPHL, ATP5ME

Decreased expression (66):
- GNAI1 (G protein subunit alpha i1)
- HPRT1 (hypoxanthine phosphoribosyltransferase 1)
- CAMSAP2 (calmodulin regulated spectrin associated protein family member 2)
- DUSP13B (dual specificity phosphatase 13B)
- ZNF217 (zinc finger protein 217)
- WFDC8 (WAP four-disulfide core domain 8)
- SLC52A1 (solute carrier family 52 member 1)
- GBX2 (gastrulation brain homeobox 2)
- SMAD6 (SMAD family member 6)
- ADGRF1 (adhesion G protein-coupled receptor F1)
- DLX4 (distal-less homeobox 4)
- ZNF552 (zinc finger protein 552)
- OLR1 (oxidized low density lipoprotein receptor 1)
- ROS1 (ROS proto-oncogene 1, receptor tyrosine kinase)
- ENOSF1 (enolase superfamily member 1)
- CDR1 (cerebellar degeneration related 1)
- GPD2 (glycerol-3-phosphate dehydrogenase 2)
- KCNH4 (potassium voltage-gated channel subfamily H member 4)
- LPAL2 (lipoprotein(a) like 2 (pseudogene))
- BDNF (brain derived neurotrophic factor)
- OXA1L (OXA1L mitochondrial inner membrane insertase)
- ITGB1 (integrin subunit beta 1)
- ADIPOR1 (adiponectin receptor 1)
- PARD6B (par-6 family cell polarity regulator beta)
- SLCO3A1 (solute carrier organic anion transporter family member 3A1)
- TRIM5 (tripartite motif containing 5)
- LAMP1 (lysosome associated membrane protein 1)
- FJX1 (four-jointed box kinase 1)
- FBXL8 (F-box and leucine rich repeat protein 8)
- RAB11FIP2 (RAB11 family interacting protein 2)
- GABRG3 (gamma-aminobutyric acid type A receptor subunit gamma3)
- CTDSP2 (CTD small phosphatase 2)
- KIF20A (kinesin family member 20A)
- EPO (erythropoietin)
- CRACDL (CRACD like)
- H2BC9 (H2B clustered histone 9)
- CYP1A1 (cytochrome P450 family 1 subfamily A member 1)
- VPS28 (VPS28 subunit of ESCRT-I)
- H3-3B (H3.3 histone B)
- ADARB2 (adenosine deaminase RNA specific B2 (inactive))
- DKK1 (dickkopf Wnt signaling pathway inhibitor 1)
- QSER1 (glutamine and serine rich 1)
- CASP8 (caspase 8)
- KIF23 (kinesin family member 23)
- PRKACG (protein kinase cAMP-activated catalytic subunit gamma)
- NINJ2 (ninjurin 2)
- NR2C2 (nuclear receptor subfamily 2 group C member 2)
- PKN2 (protein kinase N2)
- PTPN3 (protein tyrosine phosphatase non-receptor type 3)
- TIAL1 (TIA1 cytotoxic granule associated RNA binding protein like 1)
- IGF2BP1 (insulin like growth factor 2 mRNA binding protein 1)
- CCDC85C (coiled-coil domain containing 85C)
- POLR2D (RNA polymerase II subunit D)
- E2F2 (E2F transcription factor 2)
- PSMD4 (proteasome 26S subunit ubiquitin receptor, non-ATPase 4)
- SLC7A11 (solute carrier family 7 member 11)
- PRKAA1 (protein kinase AMP-activated catalytic subunit alpha 1)
- SMPDL3B (sphingomyelin phosphodiesterase acid like 3B)
- CDKN2B (cyclin dependent kinase inhibitor 2B)
- CDX4 (caudal type homeobox 4)
- HOXD1 (homeobox D1)
- CASP4 (caspase 4)
- NKX2-8 (NK2 homeobox 8)
- ODAM (odontogenic, ameloblast associated)
- MSLN (mesothelin)
- CA7 (carbonic anhydrase 7)
